# GSE106148 Type1Diabetes Hs Islet

Organism: Homo sapiens
Source: Enrichr library Diabetes Perturbations GEO 2022
Set type: genes differentially expressed in disease samples or models against controls
Resource: https://appyters.maayanlab.cloud/#/Gene_Expression_T2D_Signatures

Up-regulated or higher (177):
RAB33A, RNF17, SLC30A8, LOXL4, ZMYND12, G6PC2, TMEM35B, ZNF727, ROBO2, BDNF, LRRC73, HES7, ATP8A2, GSTT2, CNTN5, TMEM151B, GDF7, CCKAR, C1QL1, ALDH1A1, CCDC187, TMEM37, PPFIA4, SUGCT, MUC13,
OGDHL, TM4SF4, PCED1A, KCNH1, GFY, BCAN, SMOC1, ADGRG5, INS, GPR119, MFAP3L, SYNGR4, AGT, CEMP1, ALDOC, TDRD5, GYG2, FLG, SPRN, RACGAP1, HEPACAM2, ZNF423, TGFBR3L, SUCNR1, LGI2,
OR52R1, CACNG5, PENK, CYS1, FGF18, MLIP, EPHA3, TMEM100, COQ2, DNER, SGCZ, MYO7B, SPHKAP, IAPP, UBE2T, ANKRD24, PNMA3, CACNG7, KLHDC9, TMOD4, CLDN23, TMEM256, TNFRSF10C, KCNA6, ASTN1,
BTBD16, BOLA1, CCKBR, LOXHD1, KCNA3, LRRC20, SCRT1, HAO1, CLCA1, LDB2, ELOVL2, ACTA1, HOXB2, EFNA3, MYBPHL, EDA2R, GPR153, GPR39, RRAS, SMIM10L2B, PPP1R3C, DNAJB8, SPINK7, ABCG2, ANKRD13B,
MAB21L1, FAM50B, CHL1, CCER2, KLHDC8A, FSTL5, LYNX1, RAB3IL1, CRIP3, PTPRCAP, CDNF, SLC17A1, SEMA5A, PAH, OR51F2, FSBP, CRB2, CTXN1, KRTAP19-8, RAPGEF3, TMPRSS11D, PCDHA13, CYP2J2, PACSIN1, KLHL41,
SPINK13, TSPEAR, SLC22A7, NELL2, PEMT, NTM, PTPRT, KAT2A, MRC1, TPM2, CARMIL3, CNR1, OR51F1, SGCD, KCNB2, F8A3, CLDN34, SNAI3, SMLR1, OR51S1, CCDC178, RCOR2, F12, MMP26, SLC38A4,
ANG, DLK1, GPR148, PSCA, FAIM2, TLN2, JAKMIP3, AQP4, FNDC10, HPDL, BGLAP, TCN2, JOSD2, RUMY2, PRH2, TMEM141, TRMT10A, TACR1, RTN4RL1, KRT24, GJA3, BIVM-ERCC5, CDKN1C, KCNIP2, PRODH2,
XKRX, CCNB3

Study: GSE106148
